Gene list: BRD-K24529791
Species: Homo sapiens
Database: Harmonizome dataset LINCS L1000 CMAP Chemical Perturbation Consensus Signatures
Set type: small molecule perturbation
Association: gene-small molecule associations by differential expression of gene following small molecule perturbation
Measurement: gene expression by L1000 assay

Increased expression (248):
SMG7, STEEP1, SIDT2, AREG, TOMM34, MBD1, GRIK4, PPBP, CYB5R1, PF4, PIGZ, SLC12A1, COG5, IDS, XPNPEP1, UBE4B, TRAK2, SHCBP1L, MAN2A2, CCDC186, PRKCZ, AKAP3, PIP5K1B, NDST2, ULK1,
BCORL1, CADM1, MAFB, REPS2, TIMM17B, POU6F1, RYR2, MEPE, EGR4, C3orf52, PRELP, DDIT3, RABGAP1L, AREL1, TNKS, ANKRD36, AGO4, TUT7, MROH7, FUCA1, NCAPD3, PIP4K2C, TLE4, PPM1B, FBXO7,
MTM1, PIK3CB, EPB42, AHSP, CSE1L, POLR2B, CABYR, IFT25, TPSAB1, KDELR2, IL33R, LIN7A, NBAS, GALNT3, ERG28, CTNNBL1, GUCA1A, HBQ1, EIF4EBP2, TEX261, TPD52L2, CACNA1I, DCTN1, RPL37, TULP4,
SMARCA2, H2BC21, HERC5, GSK3B, KIAA0232, CNNM4, JADE3, RASL11B, NUP155, ECEL1, NUDT4, LPGAT1, GREB1, GLRX2, MTMR3, SRPRA, NEO1, HDC, MICAL2, KLHL2, MACO1, IL1R1, PEX11B, ACSL6, IL18R1,
GAPDHS, HERC1, TCF4, ARHGAP19, CORT, PHTF2, TASP1, COMP, LRRFIP2, TM9SF2, SEC16A, COASY, SLC68A1, FDFT1, USP12P1, CBLB, OSBPL9, STK3, SH3GL3, SLC9A6, UBE4A, GPRC5C, BCAS3, RLN2, HTT,
TRANK1, S100P, MBNL1, PRKX, RPS6KA2, MTMR1, PABPC3, DDX4, SEMA4C, FECH, EP300, RNF6, ZPBP, CHN1, ADPGK, ARIH1, IRF4, EOLA1, ALAS2, QPCT, CHN2, HK1, ATP6V1A, NOL4, NAMPT,
REEP4, ORC5, TBPL1, DCP2, SPATA2, PHKG2, EXOSC10, LRRC15, CCP110, DKK4, SELP, SIK3, RLN1, RPSA, KYNU, TRAPPC4, NUCB2, OFD1, TMEM164, TP53TG1, ACSL3, CEMIP2, RPL30, MARCHF8, FGFR3,
CYP1B1, CNOT4, CRY2, WAPL, SLC37A4, ANPEP, NRGN, TSNAX, DYNC1LI1, SF3B3, SPAST, LCN1, CBFA2T2, LUZP4, FAXDC2, MIR124-1HG, HGD, ATG13, ACTL8, CDR2, POP7, COCH, CEP85, UBN1, CLCN6,
NF2, ROBO1, ACRV1, ATG2A, LGALS3, MKRN1, ALOX5, RPL41, SNCA, RPS13, FAM171A1, CENPC, SOHLH2, CLDN16, USP46, TSPAN8, TRAFD1, NADK, EIF2AK2, CA5B, THOC2, KHNYN, MMP13, RHAG, MICB,
NFRKB, PIAS1, HERC6, PLEKHM1, NUP58, GLB1, EPRS1, AGO1, ZNF589, ZMYM2, PRM2, UBAP2, CLIC3, TPM1, HMG20A, YIPF1, RWDD2B, IQCE, SUSD6, WIPI2, SLC5A6, RBM15, OVGP1

Decreased expression (247):
TBCB, ZNF614, TAAR3P, PDPR, IMPG2, CYP11B1, PTPN7, MTUS2, TAAR2, COQ9, COX10, MYO15A, PCDHGB6, DDX47, PUF60, CYP21A2, ZNF74, PITX1, DNAJC7, MDFI, UFC1, MED1, SLC2A11, ZNF76, TOR4A,
NIP7, MOCS3, GTF2H1, ZNF573, SCNN1G, AKIP1, ZNF195, SMIM2, ZNF146, CCND1, DPH5, PCDH11X, CLIC1, FOXH1, TMEM120B, ZFP37, DUSP12, RSL1D1, ATF6, BCO1, YWHAQ, USP13, ZNF549, TAS2R4, ZNF227,
OR5I1, BAALC, HNRNPF, MTNR1B, ADORA2B, ZNF665, MRPS28, IFNA6, C1QBP, B3GALNT1, EYA2, TBCE, PARL, HMGA2, ABT1, CDK20, OR2B6, SDHA, TINF2, LCP2, CHD9, MUC6, ZMYND11, FAM32A, FADD,
PRL, DDAH2, HSPB6, RHOH, NDUFA2, PRKY, CSH1, TBR1, EIF2B5, ZFY, ZSCAN9, MRPS27, METTL17, PDCD5, DRC4, ELAC1, EMC6, RAD51D, APOE, PGGT1B, PSMB6, GLRB, HSBP1, STAT3, MRPL58,
ZFP36, MYF5, RPS6KA4, ARRB1, UBXN7, FGF5, ATP4A, GPHN, ATG7, HDHD5, CLNS1A, USP49, NME6, ZFP30, USE1, HNRNPA0, KIF5B, EIF3I, SACK1E, KAT2A, BANF1, SUGP1, LOC100130331, ZNF551, KRT32,
DNASE2, HOXB2, PSMB8, CACNB2, MAPK11, ZNF224, FKRP, SPEG, FLNC, KCNN3, SYNC, PCLAF, MECR, PDCD6, DNAH2, LIPF, SP140L, TRPM8, ADORA1, KLHL4, ZNF507, LBX1, MUC7, GYPC, CBLC,
CREB1, GGTLC1, RFC2, LAIR1, ERN1, PDHB, KLK15, COX8A, ATF6B, NOL10, MBTPS2, VEZT, MC2R, KRTAP4-7, UCP1, FRMD8, COMMD10, GASK1B, APBA1, MTMR8, NRXN1, GTF2H4, RAD50, ACAD10, A4GNT,
PLEKHB1, NOL12, ZNF221, RALGDS, ZNF343, CTNNA1, SLC4A2, ARMC6, GZMM, PAFAH1B1, CYC1, LPP, IL36G, SART3, MMACHC, POU1F1, ARHGAP35, METTL8, RAC3, OSMR, PDE6H, TAS2R3, IL17RA, GALNT7, TNFRSF1A,
SNTB1, EDEM2, HADHB, SARS2, TMEM156, MCPH1, PLPP3, TBC1D22B, ELP6, MAGEA8, EIF3M, HOXB3, TYMS, CXCR6, RNF122, RHCG, SH3BGRL, PMCHL1, GTPBP10, LRP5, CD58, CER1, PNMA8A, PCDHA2, TRMT1,
OXA1L, OGFOD1, GPSM3, ATP1B4, MEST, CFDP1, NT5C, SPRR1B, ZNF35, PAXBP1, SNORA21, RRAGB, LOC730101, TSR3, UQCC1, PSG9, HOXB9, YWHAE, TRIM45, TCP10L3, TBC1D29P, ZNF426
